MGS35 Murine extraocular age56d mdx v ctl PMID 12874102
Mus musculus, Enrichr library SysMyo Muscle Gene Sets

Study: PMID:12874102
Set type: genes differentially expressed in disease samples or models against controls
Resource: http://sys-myo.rhcloud.com/

Down-regulated or lower (17):
AC151712.4, Adk, Apobec2, Cfap68, Dnajb9, DYNLT1, Gm4353, Hibch, Mrpl33, Nnat, Nup35, Ppp1cb, Sar1b, Slc38a2, Sucla2, Tspan12, Zfp51
